Doxorubicin-0.65 mg/kg in Saline-Rat-Liver-0.25d
Rattus norvegicus, Enrichr library DrugMatrix

Set type: genes differentially expressed in rat or human cells and tissues after a compound
Resource: https://ntp.niehs.nih.gov/drugmatrix/

Up-regulated or higher (292):
Gabarap, Gda, Urah, Agxt2, Pts, Idi1, Ppdpf, Tm9sf2, Slc27a2, Mgat2, Tmem205, Sparc, Wbp1l, F5, Mif, Gmppa, Lamp1, Serpina11, Pabir1, Zfp189, Rpl29, Ndufb5, Gys2, Acta2, G6pc1,
Dio1, Chmp5, Pgrmc1, C1s, Gamt, Fgb, Ebp, Cyp1a2, Rrbp1, Pon2, C3, Pbld1, Pigr, Glul, Kti12, Sephs2, Chpt1, Lamp2, Ugp2, Rnase4, Commd5, Plpp3, Ivd, Lamtor2, Hsd17b10,
Grhpr, Pfdn2, Tmem248, Cox17, Hp, Uqcrh, Lipc, Nupr1, Furin, Pah, Cox7b, Ctsh, Usp2, Esd, Vkorc1, Rpl10a, Ppp1r3c, Cyp51, Emc3, Pon1, Slc2a9, Cyp2c6, Cfi, Slc25a33, Tmem183a,
Mag, Icam1, Aldh3a2, Os9, Amfr, Pitpnb, Clta, Ak4, Mgat4b, Srd5a1, Suclg1, Prelid1, Rpl10, Rpl23, Mtss1, Hpn, Rcl1, Mtdh, Vmp1, Serpind1, Dus1l, Rbm8a, Slc10a1, Serpina3n, Ndufs2,
Rida, Nt5e, Tmem176a, Nr1h3, Cpb2, Alb, Sdhd, Sult2a1, Fabp1, Tpt1, Mrfap1, Ndufb7, Serping1, Apoa1, Sec22b, Rpsa, Ctdsp1, Sult1a1, Tram1, Fmo3, Gch1, Hrg, Hspa8, Prkd3, Atp5f1c,
Ugt2b15, Unc5a, Fads2, Cib2, Taldo1, Stard10, Aldh6a1, C1qc, Ilk, Oaf, Anp32a, Hacl1, Luc7l2, Gc, Tsc22d1, Bach1, As3mt, Lgals8, Tob2, Rnf130, Rbm25l1, Tat, Atp5f1a, Rps5, Klf9,
Pklr, Eci3, Atp5mf, Pacc1, Pxmp2, Mpp1, Retreg1, Ppcs, Acsl5, Ppp4r3a, Use1, Qki, Gne, Cp, Dgat2, Ybx1, Kif2c, Nsdhl, Pmpca, Atp6v0b, Rpl6, LOC685548, Wsb2, Agt, Sdc2,
Nop10, Itih4, Psmb4, Ran, Psenen, Dnajc3, Rhoa, Rps8, Zfp354a, UGT1A6, Desi2, Rpl18, Hexa, Etfb, Adtrp, Acss2, Reep6, Akap4, Rpl39, Nudt4, Ndufv2, Ang, Mfsd2a, Popdc2, Arg1,
Edf1, Adh4, Selenop, Aadat, Paics, Rab5if, Fam162a, Eef1g, LOC679725, Col18a1, Rps3a, Clu, Prodh2, Acat1, Nrbp2, Hspa5, Tm4sf4, Aox1, Serpina3m, Sorbs1, Tst, Macrod1, Tmem150a, Adhfe1, Pck1,
Cmbl, Alas1, Ndufa3, Asgr1, Serpina3c, Dcxr, Gdf15, Eef1b2, Acp2, Yars1, Nit1, Chdh, Mvk, Enpp3, Plau, Rxrb, Tsku, Banf1, Slco2b1, Rps17, Apoe, Eif3h, Cope, Hmgcr, Gsta3,
Stmp1, Naxe, Dstn, Ca3, Cdo1, Park7, Acox2, Cyb5a, Uqcrc2, Immt, RGD1565157, Cpn1, Bri3, Vtn, Mtarc1, Fbp1, Hmgb1, Rpl32, Cldn3, Nr0b2, Fetub, Echdc2, Slc37a4, Spp2, Spcs3,
Ccdc47, Fabp7, Rpl35a, Msmo1, Tpsb2, Slc38a3, Fth1, Cyp7a1, Pkig, Cth, Pfkfb1, Comt, Fbxw5, Sod1, Zc3h15-ps3, Tgoln2, Pkdcc

Down-regulated or lower (308):
HSD3B, Ldhal1, Babam2, Cela1, Clic2, Gjb1, LOC120101643, Tubb4b, Apcs, Actl6a, Hprt1, Fbxo7, Ppp2r1b, Sdf2l1, Hsd17b6, C18h18orf32, Nedd8, Mrpl9, Timm10, Aif1, Psme1, Rbp1, Mtarc2, Fahd2a, Abcc2,
Enpp1, Mdh2, Psma4, Ndufs7, Rps10, Rps11, Sds, Nme3, Fmo5, Polr2g, Bcap31, Gnb1, Acadm, SULT1C1, Fam98a, Cept1, Glyatl2, Trim28, Dnpep, Proc, Scarb1, Lypla2, Pgam1, Fmo1, Adi1,
Fasn, C9, Oas1k, Gsta2, Eif5, Cd74, Rpl12, Gstt3, Ahcy, Gnpnat1, LOC100910973, Ldha, Gbe1, Itih3, Dnase1l3, Rab11a, Dpyd, Lias, Slc22a18, Tbca, Cyp2c22, Nipsnap1, Bckdhb, Mgat1, Sigmar1,
Rps6, Psma1, Osgin1, Erlin1, Isca2, Vrk3, Sdhb, Cdh17, Acox1, Dhtkd1, Smim8, Txnip, Csrp1, Csad, Cd14, Cyp2c11, Bola1, Gckr, Txn1, Sod2, Itpa, Copb2, Akr1c14, LOC100125365, Rnf10,
Atp5mc3, RGD1565889, RGD1564906, C4bpb, Id3, Lsr, Haao, Acsl4, Dnajc15, Timm23, Crem, Samm50, Cavin3, Inmt, Mrps7, Hspe1, Clns1a, Yrdc, Pdia4, Pop5, S100a4, Apoa2, Cd63, Cisd1, Ndufa5,
Urod, Srsf11, Ube2b, Cebpa, Ddc, Ctss, Scp2, Nrep, Farsb, Adipor2, Atp5f1d, Hnrnpm, Prdx4, Sec23b, Apoc1, Rraga, Clpx, Tyrobp, Dnaja2, Zfp36l1, Tmem50a, Azgp1, Pdia3, Maob, Inhbe,
Zfand6, Mrps5, Tbce, Acly, Papss2, Dmgdh, Mrpl28, Arf5, Mrps23, Hsd17b2, Churc1, Eif2s1, Hsd3b7, Cdh1, Cdc42, Orm1, Abcb6, Sub1, Acsl1, Tmem256, Psma6, Psmd4, Mrpl17, Sec11a, Mrpl15,
Hmga2, Fcna, Pfdn5, Cbr4, Ppif, RT1-Da, Apoa5, Pnrc1, Acsm2, Ttc1, Dmac1, Egfr, Pnp, Mrpl16, Uso1, Calm2, Mrps24, Ppp1cb, RGD1561181, Atp5po, Cul3, Marchf6, Mrps16, Akr7a3, C5l1,
Lage3, Selenof, Ncl-ps1, Yipf5, Vps29, Sult1e1, Hspb8, Acads, Mbl1, Nipsnap3a, Amacr, Cib1, Serpina10, Tmed2, Cd302, Ccl6, Ndufa10l1, Stac3, Cyp3a18, Exosc4, Herpud1, Rpp14, Phb2, Cyp2f4, Wbp2,
Shfl, Gstp1, G0s2, Pmvk, Cmpk1, Echs1, Hao2, Kynu, Ammecr1l, Tmem14c, Pttg1ip, Nnt, Fez2, Adora3, Slc25a20, Upb1, Gnmt, Cmc1, Tacr1, Slc25a30, Cdc50a, Clp1, Gdi2, Swi5, Tmem97,
Acaa2, Mgst1, Psma5, Npm1, Prdx1, Ubqln1, Clec4f, Slc7a9, Bsg, Nudt7, Nfe2l2, Rheb, Serp1, Rarres2, Ubl4a, Sccpdh, Mrps33, Canx, Sf3b2, Creg1, CES5, Ephx1, Cxcl9, Rnf19a, Prdx2,
Ppa1, Plrg1, Mtch2, Coa5, Slc2a2, Depp1, Grpel1, Atp5pb, Slc22a7, C13h1orf115, C4bpa, Smpd1, Ftcd, Hikeshi, Kat2b, Atp5mc1, Khk, Bkgd, Nae1, Insig2, C1qa, Ethe1, P4hb, Oxa1l, Glod5,
Tspan12, Cycs, Psmb7, Psmb10, Rps19, Cox14, Nlgn2, Ube2l6
